# AB-61-VZ28_0.01uM

Organism: Homo sapiens
Source: Harmonizome dataset NIBR DRUG-seq U2OS MoA Box Gene Expression Profiles
Set type: drug perturbation
Association: gene-drug perturbation associations by differential expression of gene following drug perturbation
Measurement: gene expression by RNA-seq

Dose=0.01uM, Phenylephrine, alpha1-Adrenoceptor Agonists;alpha1A-Adrenoceptor Ligands targeting ADRA1A (Novartis, 6041)

Increased expression (11):
- PXDNL (peroxidasin like)
- COX6B1 (cytochrome c oxidase subunit 6B1)
- ATP5MF (ATP synthase membrane subunit f)
- RPL38 (ribosomal protein L38)
- COX5B (cytochrome c oxidase subunit 5B)
- RPS10 (ribosomal protein S10)
- FAU (FAU ubiquitin like and ribosomal protein S30 fusion)
- TMSB10 (thymosin beta 10)
- PPDPF (pancreatic progenitor cell differentiation and proliferation factor)
- RPL31 (ribosomal protein L31)
- NDUFB11 (NADH:ubiquinone oxidoreductase subunit B11)

Decreased expression (1):
- NUB1 (negative regulator of ubiquitin like proteins 1)

Link: https://pubchem.ncbi.nlm.nih.gov/compound/6041
